Gene list: AC-56-ZV05_1uM
Species: Homo sapiens
Database: Harmonizome dataset NIBR DRUG-seq U2OS MoA Box Gene Expression Profiles
Description: Dose=1uM, BAY-61-3606 free base, Syk Kinase Inhibitors targeting SYK (Novartis, 10200390)
Link: https://pubchem.ncbi.nlm.nih.gov/compound/10200390
Set type: drug perturbation
Association: gene-drug perturbation associations by differential expression of gene following drug perturbation
Measurement: gene expression by RNA-seq

Increased expression (19):
- RPL38 (ribosomal protein L38)
- RPL36 (ribosomal protein L36)
- S100A6 (S100 calcium binding protein A6)
- RPLP2 (ribosomal protein lateral stalk subunit P2)
- RPL28 (ribosomal protein L28)
- MRPS21 (mitochondrial ribosomal protein S21)
- MZT2B (mitotic spindle organizing protein 2B)
- RPS7 (ribosomal protein S7)
- FAU (FAU ubiquitin like and ribosomal protein S30 fusion)
- RPL12 (ribosomal protein L12)
- RPL18 (ribosomal protein L18)
- GRHPR (glyoxylate and hydroxypyruvate reductase)
- RPL18A (ribosomal protein L18a)
- RPL34 (ribosomal protein L34)
- C19orf33 (chromosome 19 open reading frame 33)
- HCFC1R1 (host cell factor C1 regulator 1)
- NDUFA9 (NADH:ubiquinone oxidoreductase subunit A9)
- RPS14 (ribosomal protein S14)
- RPL37 (ribosomal protein L37)

Decreased expression (17):
TNFSF9, MAGED1, ACTG1, STMN1, POTEF, SFMBT1, FHOD1, DNMT1, CCNO, TOR1A, MAP2K5, PABPC4, GRB2, MCM3, TAGLN, ARID1A, PMF1-BGLAP
